Gene list: Perhexiline
Species: Homo sapiens
Database: Enrichr library LINCS L1000 Chem Pert Consensus Sigs
Set type: genes differentially expressed after treatment with a drug or compound
Resource: https://maayanlab.cloud/sigcom-lincs/#/Download

Up-regulated or higher (244):
AACS, ABLIM1, ACAT2, ACSL3, ACTG2, ADH1B, ADIPOQ, AKAP12, ALDOC, AMDHD2, ANK2, ANKRD10, ARHGEF2, ARMCX1, ATP5PD, BACH1, BASP1, BHLHE40, BNIP3L, BTG1, C1S, C3, C7, CADPS2, CAMLG,
CAPN3, CCL20, CCNG1, CCNG2, CD36, CD55, CDC25B, CDKN1B, CDV3, CEBPB, CEMIP, CFB, CHIC2, CLIC4, COL14A1, CRISP3, CST1, CXCL1, CXCL2, CXCL3, CXCL8, CYP1B1, CYP4B1, CYP51A1, DAXX,
DCLK1, DCN, DDIT3, DDIT4, DEPP1, DHCR24, DHCR7, DIAPH2, DLK1, DNAJB9, DRAM1, DUSP4, DUSP5, DUSP6, EBP, EEF1A2, EEIG1, EGR3, EHF, EIF5, ELF1, ELOVL5, ELOVL6, EPS8, ERG28,
F3, F5, FABP4, FADS1, FADS2, FAP, FASN, FDFT1, FDPS, FERMT2, FN1, FNDC3B, FOXN3, FOXO3, FRY, GAPDH, GAS1, GDF15, GMDS, GNG11, GNPDA1, GOLGA4, GPNMB, GREB1, GSAP,
GYPC, HBP1, HERPUD1, HMGCR, HMGCS1, HOXC6, HSD17B7, HSPA13, IDH1, IDI1, IER3, IFI16, IGF2BP3, IL1R1, IL33, INSIG1, IRS2, ISG20, JUND, KDM3A, KDM7A, KIF14, KLHL24, LDLR, LIMCH1,
LIPG, LPIN1, LRIG1, LSM8, LSS, LXN, LY96, LYN, MARCKS, MBNL2, MFAP5, MGLL, MGP, MID1IP1, MKNK2, MMD, MME, MSMO1, MTHFD2, MVD, MYBPC1, MYH11, NAMPT, NAV2, NEFM,
NEU1, NFIL3, NFKBIA, NNMT, NOP53, NPC1, NPY1R, NSDHL, NUP58, NUP85, NUPR1, OAS1, OSBPL10, PANK3, PDGFRL, PDZK1IP1, PDZRN3, PELI2, PFKFB3, PHGDH, PJA2, PLAT, PLCB1, PLN, PLSCR4,
PNPLA3, PNRC1, POLR1D, PPOX, PTX3, RAP1GAP, RAP2A, RELB, RGS4, RNMT, RRAGC, RRAGD, RRAS2, SAMD4A, SCD, SCGB2A2, SDCBP, SERINC5, SERPINA3, SFRP4, SGK1, SLC16A6, SLC19A2, SLC24A3, SLC25A37,
SLC2A6, SNCA, SOBP, SOD2, SOX4, SPARC, SPINK1, SQLE, SQSTM1, SREBF1, SREBF2, ST6GAL1, STAR, STX7, SWAP70, SYNJ2, TACSTD2, TCIM, TFF1, TFF3, TFPI, TGFBR2, TGFBR3, THBS2, TIMM9,
TM4SF1, TM7SF2, TMEM135, TMEM243, TMT1A, TNC, TNFAIP3, TNFAIP6, TRIB3, TSC22D3, TSPAN8, UBE2B, UGDH, VAT1, WDR45, WIPI1, XBP1, ZC3H12A, ZCCHC24

Down-regulated or lower (246):
ABITRAM, ACOT7, ADA2, ADCY7, ADH5, AEBP1, AIMP1, ALG8, APLP1, APOBEC3G, APOC2, ATP5F1B, BCAP31, BID, BOP1, BPGM, BRD4, BTG3, C1QA, C1QB, CA2, CADM1, CAMK2N1, CAV2, CBR1,
CCDC68, CCDC86, CCL5, CCN1, CCN2, CCND3, CD151, CD38, CD4, CD8A, CDK2AP1, CENPX, CHMP4A, CHORDC1, CKB, CLTB, CLU, CNPY3, COL11A1, COL2A1, COL6A1, COPS4, COTL1, CPB1, CRLF1,
CRYAB, CSRP2, CST6, CTSZ, CXCL10, CYP26B1, CYP2E1, DDOST, DEFB1, DFFA, DNASE1L3, DSP, DSTN, DUSP14, E2F2, EIF1AY, EPB41L4B, EPCAM, EPHA3, FABP5, FASTKD1, FGFR3, FLNA, FOSB, GCLC,
GLIPR1, GLS, GNA15, GOLT1B, GPC1, GPM6A, GPR183, GPR88, GPX3, GTF2A2, GZMB, HACD2, HAPLN1, HLA-DPB1, HLA-DQA1, HOXB7, HPSE, HSPA4L, ID1, IDO1, IKZF1, IL2RB, ISYNA1, ITGA4, ITGAE,
ITGAL, ITGAM, ITGB1BP1, KRT13, KRT16, KRT17, KRT5, KRT6A, KRT6B, KRT7, KRT8, LAP3, LECT2, LEF1, LRRFIP1, LYPD3, MAD2L1, MAGEA4, MAGEA6, MAMLD1, MDFIC, ME2, MLLT11, MMP2, MRPS2,
MRTO4, MS4A12, MSRA, MT1E, MT1F, MT1G, MT1H, MT1M, MXRA5, MXRA7, MYBL1, MYBL2, MYCBP, NAAA, NAT1, NAT2, NDUFA10, NDUFA8, NDUFS6, NELL2, NETO2, NLRP2, NME1, NOC2L, NOTCH3,
NUCB1, NXN, ODC1, OGFOD3, OLFML2A, ORM1, P3H2, PARK7, PERP, PFKL, PGAM1, PI3, PKP1, PLAC8, PLBD1, PLPPR1, PLS3, PLSCR3, PLVAP, PLXNB2, POLE3, POLR2L, POP4, POSTN, PPID,
PRF1, PRPF4, PRR5, PTTG1IP, PUF60, RAB1B, RADX, RBKS, RBP1, RHOA, RNPEP, RPS4Y1, RRBP1, S100A10, S100A8, S100A9, SAMM50, SDC2, SERPING1, SERPINH1, SESN1, SF3A2, SFN, SH3BGRL3, SH3GL3,
SIRT3, SLC25A14, SLC25A20, SNX10, SORBS3, SPR, SPRR1A, SPRR1B, STAB1, TCP1, TCTA, TGFB1, TGFBI, TIGAR, TIMCC, TIMM13, TM9SF3, TMEM106C, TMEM14A, TMSB15A, TOB1, TOR1B, TP53I3, TPD52L2, TPSAB1,
TRIP13, TSPAN13, TSPAN4, TSPAN6, TWF1, TYMS, UBB, UBE3C, UCHL1, UGT2B15, UGT2B17, VAMP3, VAMP8, VPS72, VSIG4, WNT5B, XCL1, YWHAE, YWHAQ, ZG16, ZMAT3
